# Cell-essential genes in ES4

Organism: Homo sapiens
Source: BioGRID ORCS
Library: Human CRISPR Library v.1.1 (CRISPRn, knockout, Cas9)
Format: Pool, negative selection
Genes scored: 17995
Analysis: BAGEL
Hit criterion: Score.1 (Bayes Factor) > 0.0
Study: Behan FM (2019), PMID 30971826

Genes with a Scaled Bayesian Factor (BF) greater than 0 were identified as fitness genes (hits) for this cell line in this CRISPR screen. The modified BAGEL analysis computed gene-level BFs by the sgRNAs by averaging them instead of summing them. A 5% FDR threshold was used.

Hits (973):
H2BC7 RPS4X RPL12 RPS7 UBE2I UBL5 SNRPE DAD1 TINF2 LCE1E RPL3 PRPF19 POLR2L CCND1 XAB2 SPC24 SARS1 HSPA9 CSE1L RPL23 TERF1 RPS19 RPS23 RRM1 PSMA2
CDC27 GTF2E1 RPL36A SNU13 RPS18 EFTUD2 IFNA21 RACK1 KIF11 PSMB3 SBDS LSM3 DBR1 RPS11 RPL13 PHF5A PAK1IP1 SRSF2 RPL27A DHDDS SF1 RPS15 RPL5 PCNA VPS25
MAK16 H2BC15 PUF60 POLR2A HSPE1 SRP54 POLR2B GPX4 TOP2A COPB2 SRSF3 SNRPG SNRPD3 RPS8 RPS28 RPL34 RPL21 RPL18A RPL15 RPA3 PRPF38A POLD1 PLGLB2 NPIPA5 H2BC3
RBX1 YARS1 RPL36 PSMA6 PHB2 LSM2 RAN ABCE1 PSMA3 SF3B5 RPA1 COPB1 AURKB GTPBP4 AQR RPS20 RPL11 SNRPA1 PHB1 IGBP1 SNRPF RSL24D1 SNRPD1 LSM7 WEE1
LARS1 TBC1D3F RGPD6 FAM86B1 SEC61A1 RPS12 SOD1 GPN2 TUBB CDC7 RPS21 CKAP5 ACTL6A ABCB7 NPM1 RBM14 EEF2 ATP6V1A CDK1 TCP1 THOC2 PRPF31 CAPZB PLK1 RPS3
EWSR1 PSMD6 ORC6 KAT8 RPLP1 SF3A3 KRTAP5-10 RPL7 PPP4C PPAN HNRNPL RANGAP1 PRMT1 PPWD1 CHMP2A RPL6 UBA52 RPL8 IMP3 RUVBL2 H2BC18 CDC20 GTF2B BIRC5 PPIL1
ECD MAD2L1 SRSF11 VCP ATP2A2 H2AC14 GARS1 HNRNPK SNUPN SUPT5H SMU1 CCT4 NARS1 KIF23 SNRNP200 ISY1-RAB43 KANSL2 ZBTB35 PRAMEF6 USP39 CSNK1A1 PPIAL4G CTAGE9 SPOUT1 GYPE
DKC1 CDK4 FCF1 NELFCD SRSF1 MMS19 TSR2 RBM39 USP7 NIP7 VPS28 PSMC4 TUBA1B ESPL1 POLR3A NAT10 UBE2N ISCU RPLP2 USP18 SF3B3 POLR2H PSMB6 MT1H PYROXD1
LSM5 NSF NUTF2 RPS15A PSMB2 MCM2 RPL32 EEF1A1 ATR PSMA7 PSMA5 CHMP4B POLR1F LTO1 XRCC6 GINS1 KIF18A GNL3 RPL37A ELOB EIF4A3 POLR2F TARDBP AARS1 PSMD11
DTYMK LSM4 ERH TUBGCP4 729574 DDX54 SRSF7 CHEK1 CDC5L ANAPC10 CIAO3 NOP58 RPS16 COPS2 DDX21 RBMX BOP1 NRDE2 PPP1R8 UTP15 RPL19 WDR70 NAA38 TRMT112 ANKLE2
SRP19 UPF2 RPL26 ARCN1 KPNA4 NCAPD2 YJU2 RCC1 MDN1 GGTLC2 HAUS3 INTS11 CLP1 ACTR10 RFC5 DDB1 SMC4 RPS24 RPS14 TONSL XPO1 MED15 H2BC9 FBXW11 DUT
RHOQ HCFC1 EIF4E POLR3B DHX37 CRNKL1 ERCC3 WDR1 KIN RABL2A EIF6 RPF2 ALDOA RABGGTB RCL1 NUDC EXOSC6 EIF3D WDR43 MED11 EIF2B2 PSMC3 POP5 PRPF8 GAPDH
TBL3 RNMT CTDP1 PGAM4 LYRM4 CDC123 NUS1 POMP DDX56 WDR82 CWC22 DARS1 RRP9 RPL10A RBBP6 MED14 PSMB7 TRIM11 ANAPC1 IPO13 NUDT21 RACGAP1 NAPA ATP6V0C KRTAP9-4
WDR18 POLR2C SSRP1 RAMAC TXNL4A CCT6A CDC23 EXOSC9 COPS5 RPL18 CCNK RPL31 GINS2 PRELID1 PKMYT1 NCBP1 NSL1 RPL14 SNRPD2 SF3B6 MRTO4 POP1 SAE1 SF3A1 EIF3B
CLNS1A CDK9 ALG1L1P SNAPC5 ALG11 MED20 NOL6 CENPM HEATR1 KRR1 NCBP2 PSMB5 SMC5 PSMG4 EIF3F MARS1 YRDC PCBP1 CARS1 DDX18 NOP16 PSMA1 RPS9 GLRX3 RPLP0
RFC4 SMNDC1 POLR2E PSMD12 NEDD8 SSU72 TSLIG1 SOD2 POLR2K RPS5 PSMG2 CENPE BAP1 RBMXL1 NOL9 PSMB4 RPL4 RPS27A ETF1 ATP6V0D1 ILF3 PSMD2 RPSA SNW1 CENPK
CDT1 ISY1 FARSB PRPF38B SMC1A TFIP11 RPS13 RBM22 LAS1L CRIPTO CPSF2 RPL23A U2AF2 SS18L2 RHEB THOC3 DDX20 QARS1 PPIL2 ACTR6 DDX49 UBE2D3 DYNC1I2 MED31 RRN3
GTF3C1 PFDN6 PRELID3B FAR2 PPP2R1A NUBP1 RBM25 TIMM9 MED6 NHP2 WDR75 SF3A2 PAM16 WDR33 XRN1 HSPD1 ARMC7 MCM7 ACTR2 INTS9 VARS1 TIMM10 HOXD13 PPIE ALG2
EFL1 NIFK RNF216 WARS1 BCAS2 RPA2 KRTAP4-11 POP4 SART3 U2SURP RUVBL1 RPL13A TTC1 DHX15 EXOSC3 TARS1 MYC PGGT1B RNPC3 MAGOH ABRAXAS1 NXT1 BUB3 SMC6 UBE2C
DDX47 SKP1 CNOT3 ABT1 COPA H2BC4 NUP93 SDE2 GEMIN8 RPP38 DONSON TUBGCP3 ZPR1 GRWD1 ATP6V1G1 COPZ1 HTATSF1 NPLOC4 EIF2B4 NOP56 NFS1 FARSA NCAPH2 SNAPC2 H2BC13
SNAPC3 TCOF1 UTP20 PCID2 SLC35B1 RAD17 BRF2 SON LDHA ERCC2 RPL30 KPNB1 BYSL POLE DDX10 RIOK1 CCT3 CSTF3 UPF1 RPS2 RFC3 ATP6V1E1 SPCS3 EXOSC2 TRNT1
CDC16 RPS6 RPL7A SLC25A28 POLR2I TRAPPC11 HAUS7 NOP14 CCT7 LCE1F DHX9 DENR TOP1 PNO1 AAMP TOPBP1 EIF3I VMP1 VDAC1 USP10 TUBG1 PES1 EIF4G2 TPR MED28
DHX16 SACM1L DTL METAP1 ATP6V1C1 IFITM3 YKT6 INTS12 POLR1C PWP2 PLK4 H2AC15 RAD51C PCBP2 RARS1 NSA2 NUCLEOLIN SNRNP27 PDCD11 BCLAF1 RTF2 DDX59 CTR9 GTF2IRD2B DHX35
U2AF1 RRS1 ALG1 MOB4 RPL28 NAA50 TRIM49D1 FBXO5 MED30 COPG1 TOP3A TICRR UBTF GNL3L POLD3 LUC7L3 LSM11 INTS2 TUBA1C SF3B1 RPL35 NKAP PDCD7 KIF4A SUPT6H
BRIX1 H3C13 GOLGA6A RPL7L1 UTP6 ATP6V1B2 INTS4 AKIRIN2 NUP88 TP53RK KRTAP5-1 UBA1 POTEG SEC61G PPP1R7 MTBP PSMC6 NELFA TSG101 USP17L5 SPC25 EIF2B5 PSMC2 DHFR2 RRM2
TTC27 PSMD3 CHAF1B CDK11A SEC13 NUFIP1 PSMG3 RPL27 POLR2D SMC3 HAUS5 HSCB TUBGCP2 SNRPB CPSF3 NUP155 CHERP UROD GTF3C2 TRAPPC3 RMP64 PRIM1 XRN2 GRPEL1 IER3IP1
RTEL1 NUP133 COPE NCAPG2 RPL22 RAD1 DYNC1H1 TPX2 HNRNPU ELOC CCNH TUBGCP5 MT1E HUWE1 WDR36 PWP1 NSMCE3 KARS1 MED22 SNRNP40 TAF1 SENP6 TRIM8 EPRS1 KRTAP5-11
POLR3C EIF5A KRTAP5-6 BMS1 ADAR EIF4A1 MTREX CIAO1 RBBP4 RNGTT CDC45 UBB SLU7 MED4 CDC42 SAP30BP HAUS1 LCE1A MCTS1 EIF3A EIF2S2 POTEJ USP9X FXN PRPF4
KRTAP10-4 H2AC17 EIF3C FBL TIMM22 FECH NDOR1 EXOSC7 LSM12 RNF113A NELFB H2BC6 NEDD1 RSL1D1 VIRMA RASA4 POLE2 NRF1 H2BC11 COPS6 PLRG1 LSG1 YAE1 SRBD1 WDR12
RBBP8 ELP4 NVL PAFAH1B1 TOMM40 PISD SPDL1 COG3 SDAD1 MCM3AP PMF1 SYS1 RBM8A HAUS4 SMS NUF2 UXT FAM25A ABCF1 POLA2 POTEF MAGOHB RTCB IGLON5 POLD2
BCL2L2-PABPN1 EXOSC8 MCRS1 FDX2 H2AZ1 TIMELESS NOL10 PPP2R3C RPL17 RASA4B DMAP1 RRP1 SPCS2 NUDT4 PSMC1 UBE4B ELOF1 DNAJB6 KRTAP4-12 RNF4 CINP WDR83 PRR13 TEX10 RPAP1
PTPN11 PRPF3 RPP21 CCT2 DHFR TAF6 NMD3 VCF2 PRC1 BNIP3 SF3B4 BCCIP TBCA UTP4 SETD1A UFD1 TPT1 CACTIN KRTAP4-8 SRCAP AKTIP EIF1 SRRT TXN FKBP1A
SLC25A38 EIF2S1 CDC26 NAA20 ARL2 BRF1 DNAJC8 MAX NCAPG ACTR3C POLR2G PRPF40A ATP6AP2 NLE1 AFG2B EXOSC4 TTC4 TRAPPC5 NAA10 CENPC TRAPPC1 EIF1AX ICE1 NUP160 ZNF98
LONP1 SNAPC1 VCY GEMIN7 DDX46 USPL1 DSTN DGCR8 PMPCB MEPCE WDR3 RAC1 ELL NOLC1 GSPT1 RIOK2 TRAPPC2 PPIL4 RINT1 BUD23 MED27 MAD2L1BP AK6 EEF1B2 DDX52
TNPO3 RPL35A LAGE3 MYBBP1A PFN1 FANCI CCT5 FAM177A1 CCT8 TMEM258 SSX2 NDC1 PHAX DEFB103B SSX4 ANAPC2 RBM17 FLI1 H2AC16 UBA2 CDC73 NOL12 SLBP CCDC86 ARIH1
SMC2 NUP85 ALYREF MCM3 SCGB1C1 USP36 POLA1 SUDS3 GABARAP EIF5 ORC1 HDAC3 TANGO6 RFC2 THOC5 INCENP KDM2A CYB5R4 ZNG1A H2AC12 SF3B2 UQCRH PRPF6 INTS3 DUXA
MPHOSPH10 RPP14 ZNF143 NOB1 SMARCE1 GPKOW NOP10 SAP18 ARPP19 DDX23 WDR46 DHX36 IL9R SIN3A AIRIM DNAJC19 DDX41 POTEI PGK1 INTS6 ZNF285 TUT1 GTF3C4 FAM32A SASS6
NOP2 POU5F1 RPP40 DHX8 TIPRL POLE3 NAA25 BTBD7 YBX1 DPH3 DIAPH3 EEF2KMT GPN1 RAD21 TMA16 HINFP CENPN NOC2L TAF1C BUB1 BTF3L4 RNF20 UBE2NL ILF2 COPS8
XRCC2 BLTP2 PDCD5 AFG3L2 SRSF6 BTF3 NELFE CFAP298 SRPRA KANSL1 FTSJ3 NSMCE2 PMF1-BGLAP FIP1L1 TIMM23 NAA15 H3-4 ESS2 TAF10 C19orf53 HNRNPA2B1 ZRANB2 POLR3F

Cells: ES4 (Ewing's Sarcoma Cell Line)
Setup: Timecourse, 14 Days
Phenotype: cell proliferation
